Set: CPC002 HCC515 24H-sp 600125-10.0
Species: Homo sapiens
Database: Enrichr library LINCS L1000 Chem Pert
Set type: genes differentially expressed after treatment with a drug or compound
Resource: https://clue.io/

Up-regulated or higher (71):
SLC3A2 EHD1 APEH CASP6 EI24 RFX1 BTBD2 RRP8 ELP4 CA4 HOOK2 PPP1R14B FN1 ENDOU EEA1 SLC27A3 RPL18 CDK1 STXBP2 CCL25 ANK2 ZBTB35 CASP10 THAP11 ACTL7A
CCKBR ART3 IKBKB SNCA CD47 JUN GRIK1 PRR5 RBM15B IL17RC SIKE1 SRGN CLN5 ANO3 NFATC3 PPARG RHO RENBP GRID2 AMMECR1 NQO2 MISP ASRGL1 GABRA4 ILK
AOX1 TRIM13 RETREG2 RAD50 AK2 GTPBP1 ASB4 IL6ST ITGA10 CAPNS1 ALG12 SPN AQP8 APBB2 GIT2 ARF6 FRS2 HDAC6 ENTREP3 PLXNA1 SSTR3

Down-regulated or lower (54):
CALY, IGHM, XBP1, CDK16, BICD2, RAP1GAP, PTMA, KRT84, FAM215A, DLGAP1, AGPAT1, DDX4, ID4, KLF3-AS1, CBFA2T2, IGFBP2, ACTB, CDK2, FARSA, ASIC2, XK, GUCY1B1, PVR, PIGF, AP1M2,
BTD, ITGB3BP, OGDH, DNAJC9, ITGA2, NQO1, SBSPON, GPR137, DPT, ITIH4, NPRL3, IGFBP1, ANO10, KIF3B, ANKRA2, ECPAS, NR4A2, CARMIL1, BLVRA, NR2E3, NAXD, ADCY9, ATXN1, LHFPL6, PPID,
CALU, PLXNB2, PIK3R4, MOG
